# Arid1A Arid1B Loss Tov21G GSE101974 1

Organism: Homo sapiens
Source: Enrichr library RNAseq Automatic GEO Signatures Human
Set type: genes differentially expressed between conditions of a GEO RNA-seq study

Up-regulated or higher (250):
ABCC9, AC008753.3, AC009299.4, AC023283.1, AC104534.3, AC129492.1, ACP7, ADAMTS18, ADHFE1, AHI1, AHNAK2, AL023875.1, ALDH1A1, ALPK3, ANK2, ANKHD1-EIF4EBP3, ANKRD1, ANKRD33B, ANKRD46, AP000350.10, APBA2, ARMC10P1, ARMH4, ASB4, ATP9A,
BCO2, BEST3, BHMT2, BMS1P8, BP-21264C1.1, C12orf56, C2orf72, C8orf34, CADM1, CADM2, CALD1, CASKIN2, CBLN3, CCDC148, CCDC85A, CCN1, CCN2, CCNG2, CDH10, CDKN2A, CDKN2B, CFAP57, CIMIP5, CITED2, CLDN11,
CLN8, CMIP, CMTM3, CNN1, COL1A2, COL26A1, COL3A1, COL4A5, COL4A6, COL5A2, COPS4, CSF2RA, CT45A3, CT476828.20, CTAGE15, CTD-3105H18.18, CTF1, CTPS1, CXCL5, CYFIP2, CYP24A1, CYP26A1, DIO2, DIPK1A, DLG1,
DNAI3, DNER, DPH3, DSC3, DUSP6, EBNA1BP2, EDN1, ELMOD1, ELOVL1, EVI5, FAM86EP, FAT4, FBXO41, FGF9, FLNC, FMOD, FNDC3B, FOXN3, FTH1P15, FUT9, GAPDHP63, GATA3, GLIPR2, GNRHR2P1, GOLGA6L5P,
GRAMD1B, GRIN2C, GYG1, HECW1, HERPUD1, HES2, HIC1, HNRNPA1P10, HOXC13, HRK, HSPB8, HYDIN, HYI, IGFBP3, IGFBP5, IGFL2, IL18, IL1A, IL1B, IL1RAPL1, INSL4, KCNK15, KDM4A, KLF6, LAMA1,
LATS2, LCA5, LGI1, LHFPL6, LIN54, LY6G5C, MAMDC2, MAP1A, MAP2, MARVELD1, MATN3, MFAP5, MGARP, MME, MMP10, MMP24, MMP7, MRS2, MSRB3, MVB12B, NCOA3, NEDD4L, NEMF, NFAT5, NIPAL2,
NMB, NMNAT2, NPIPB9, NRG1, NRP1, NRROS, NUAK1, NUTM2E, NYNRIN, OSBPL1A, OXCT2, PADI2, PARD3B, PCDH9, PCDHB2, PCDHB8, PCDHGA12, PCDHGB7, PCLO, PCOLCE2, PCSK5, PDCD11, PDPK2P, PHKA1P1, PIK3R3,
PIK3R6, PLA2G2D, PLAT, PLPP3, POC1B-GALNT4, POPDC1, POTEC, PRKAR2B, PROCR, PRR5L, PSG4, PSG5, PSG9, PWP2, RAB3B, RABGAP1L, RALGAPA1P1, RGS4, RGS5, RNASEH1P1, RNF152, RP1-130H16.18, RP11-435I10.4, RP11-496H1.1, RP11-73M18.2,
RP13-444K19.1, RP4-669L17.8, RPL7P9, RTL5, RUSC2, SCD5, SEMA3D, SERTAD4, SESN2, SGCG, SHROOM3, SKIDA1, SLC25A25, SLC47A1, SLCO1A2, SLIT3, SMURF2, SNX33, SPTB, SSPN, ST3GAL1, STX16-NPEPL1, TBC1D3I, TET3, TGIF2-RAB5IF,
THBS2, TIMP2, TLL2, TM4SF1, TMEM185B, TNNC1, TSPAN11, TSPAN18, TSPYL3, TUBB2BP1, TUFT1, TWSG1, VANGL2, VTA1, WNT3, WWC2, YPEL2, YPEL4, ZNF239, ZNF37BP, ZNF431, ZNF493, ZNF528, ZNF708, ZNF790

Down-regulated or lower (250):
ABCG4, ABHD10, ABLIM3, AC002310.11, AC009302.2, AC109486.1, ACO1, ACSS1, ADAM19, ADAMTS16, AK5, AKR1C1, AKR1C2, AKR1C3, AL358113.1, ALDH2, AMBP, ANKRD18B, ARHGAP26, ARHGEF16, ARHGEF38, ARHGEF4, ARID1B, ARK2C, ASB13,
B4GALT1, BAHCC1, BASP1, BDKRB2, BIN1, BIRC7, BMP2, BTBD8, C2CD4A, C3, C6orf141, CARD10, CASZ1, CBR3, CCDC85C, CD44, CDHR1, CDKN2D, CEBPD, CFAP119, CH507-9B2.1, CHST11, CLMB, COL12A1, COL5A1,
COL6A1, COL7A1, COMMD3-BMI1, CRABP2, CRISPLD2, CRYM, CTD-2192J16.24, CTD-3105H18.16, CXXC5, CYBA, CYP2B6, CYS1, CYTH4, DIRAS2, DNMT3B, DOCK10, DYNC1I1, EEF1A2, EFHD2, EFNA5, EGFL7, EIF4EBP3, ELFN2, ELL2, EPB41L2,
EPB41L3, EPHB2, EPS8, ERFE, ETV1, FAM131C, FAM185BP, FAM20C, FBXO32, FHDC1, FIBCD1, FMN2, FOSB, FOXP1, FSCN1, FZD10, G0S2, G6PD, GOLGA2P5, GPAT3, H2BP2, HMGB1P10, HOXD13, HSPA12A, HSPB2,
HTRA1, IFIH1, IGFBP4, IL17RC, INAVA, IRF2BPL, IRX3, ISM1, ITGA6, ITGB3, JUNB, KANK2, KCNIP1, KCTD12, KIF12, KITLG, KLF4, KLF7, KLHL14, KRT81, LAMA3, LCN10, LEMD1, LRRK2, MARCKS,
ME3, METRN, MFHAS1, MGAT5B, MICALL2, MRC2, NAB1, NAV2, NCKAP5, NDUFC2-KCTD14, NET1, NFE2L3, NHS, NKAIN4, NLRC5, NMU, NPY4R2, NR3C1, NRP2, OAS1, OLFML2B, PAG1, PAK3, PCDH20, PDE1C,
PDE3A, PDE9A, PELI2, PGF, PHLDB2, PITX3, PLA2G4B, PLEK2, PLEKHA6, PLPP4, PPP1R14C, PTGFR, PTGS1, RAC2, RAP1GAP, RASSF10, RASSF4, RCN3, RECQL4, RELN, RERG, RGS2, RHOBTB1, RIPK4, RNF149,
RNF157, RP11-234A1.1, RP11-2I17.1, RP11-314A20.1, RP11-468E2.1, RP11-51O6.1, RP11-561C5.4, RP11-673E1.3, RP11-80H5.5, RP4-583P15.14, RP4-706A16.3, RPL13P12, RPS26P6, RUNX2, SAMD11, SGPP2, SH3TC1, SHC4, SHCBP1, SLC1A1, SLC27A2, SLC37A1, SLC39A8, SLC4A4, SLC8A1,
SLX1B, SMCO4, SMG1P4, SMG1P6, SMOC1, SMOX, SNAI1, SNTB1, SORBS2, SPC24, SPTLC3, SQOR, SRPX2, SUCNR1, SULT1A3, SYT13, SYTL2, TBX3, TENT5A, TFAP2B, TFCP2L1, TGFA, TGFBI, TGM2, THEMIS2,
THRB, TINAG, TINAGL1, TLCD4, TMEM163, TMEM243, TMEM51, TNC, TNFAIP2, TNFRSF18, TOX3, TP73, TREX1, TRIM16, TRIM45, TUBA4A, UBA7, UPB1, UPK1B, VEGFC, VSTM2B, WNT10A, ZFHX3, ZNF618, ZNF853

Study: GSE101974
